LJP007 A549 24H-TPCA-1-10
Homo sapiens, Enrichr library LINCS L1000 Chem Pert

Set type: genes differentially expressed after treatment with a drug or compound
Resource: https://clue.io/

Up-regulated or higher (33):
CRYAB, PHGDH, NUCB2, PXDN, KDELR3, CDKN1A, DNAJC12, RABAC1, KRT7, CCPG1, OBSL1, ZMAT3, ATM, TMT1A, NUPR1, YPEL5, RNASE4, RNASE1, TSC22D3, TRIM22, CFB, PPIB, HSPA13, SERP1, DNAJB9,
ASS1, ORAI3, EPHX1, TFF1, XBP1, F13A1, PAPSS2, LTB

Down-regulated or lower (18):
- COL15A1 (collagen type XV alpha 1 chain)
- TUBB4B (tubulin beta 4B class IVb)
- CXCL8 (C-X-C motif chemokine ligand 8)
- JPT1 (Jupiter microtubule associated homolog 1)
- LMNB1 (lamin B1)
- IGFBP5 (insulin like growth factor binding protein 5)
- FABP5 (fatty acid binding protein 5)
- RPIA (ribose 5-phosphate isomerase A)
- MCM10 (minichromosome maintenance 10 replication initiation factor)
- NUP85 (nucleoporin 85)
- RAD54B (RAD54 homolog B)
- OIP5 (Opa interacting protein 5)
- DSCC1 (DNA replication and sister chromatid cohesion 1)
- MSX1 (msh homeobox 1)
- PRAME (PRAME nuclear receptor transcriptional regulator)
- POLE2 (DNA polymerase epsilon 2, accessory subunit)
- GINS2 (GINS complex subunit 2)
- CCNA2 (cyclin A2)
